# PDE4C

Organism: Homo sapiens
Source: Enrichr library LINCS L1000 CRISPR KO Consensus Sigs
Set type: genes differentially expressed after knockdown, knockout, mutation or overexpression of the named gene
Resource: https://maayanlab.cloud/sigcom-lincs/#/Download

Up-regulated or higher (243):
BMP4, CSNK1A1, MXI1, PI3, BDNF, TYRP1, SPRR3, TACSTD2, OGA, PAPPA, PDIA6, PDIA3, HSPE1, ITGA2, HSP90AA1, MCL1, CASP2, CALB1, SLC2A5, BID, CCNG1, HOXB7, PIGP, CTTN, HAL,
TMOD3, PLAU, SGPP1, TNFRSF11B, DNAJC10, FXR1, CAST, MRPL18, NEBL, HMBOX1, DIP2C, HACD3, TCP1, NMRK1, TRAM1, GNAS, HSP90AB1, RNFT1, CHEK1, PCM1, WNK1, CCND1, S100A7, SNAP25, CLCA4,
LAMP3, UBE2B, IGF2BP2, MMP12, KIF18A, CAV1, PTBP3, SPINK5, CCN2, GULP1, CALCRL, RCN2, TPBG, MKI67, SLC7A11, ALDH5A1, S100A2, PRKCA, UBR5, SRSF1, COPB1, MCM10, MAP1LC3B, FZD6, VSNL1,
DCTN4, AZIN1, TFPI2, ATP6V1C1, FERMT1, GRB7, KLF7, FLI1, BCAT1, SIRT3, YIPF5, CLDND1, TRIM22, RCN1, KRT5, HERPUD1, DONSON, EIF5, KRCC1, FZD3, SPRR1A, PRNP, GNAI3, DPYS, SYT1,
NDC1, TP63, YWHAZ, ZMYND11, TP53I3, IL33R, ABHD17B, DKK1, UBE2H, HLA-DRA, ESRP1, CHAC1, MED6, SCARB2, TNFAIP3, KCTD20, ME2, NMI, RDX, GAB2, ZFAND5, MBTPS2, CXCL8, TAF9B, TOX,
PLS3, BTG3, DSG3, PABPC3, SLC35G2, RHOBTB3, MYOF, NUDT21, CDKN1A, TWSG1, ADIRF, RAB11FIP1, SGK1, ALCAM, SLC7A6, MYO1B, RIDA, PCDH9, SMC6, CAPN7, PERP, EMC2, CANX, ANXA1, RCAN1,
CXADR, DNAJA1, PSAT1, MAP2K6, SPRR2B, GNA13, PDE4B, GGH, HSP90B1, HSPA5, CAPRIN1, SPRR1B, ATF3, PSMD5, RBMS1, HSPB1, BHMT, HIP1, GINS4, PBK, CTSZ, AUTS2, PUM2, TPD52L1, SHCBP1,
NR4A2, MKNK2, PRIM2, IFT57, EIF3A, EXOC5, CERS2, CEMIP, CDC42SE1, GART, LTBP1, TBL1XR1, MET, POPDC3, EIF2S3, PRAME, ERAP2, NOLC1, PELI1, TRIM29, ZWILCH, CSRP2, XPO7, UBA6, RNF14,
ERO1A, SET, DAZAP2, PSMA1, BEX3, RANBP9, KLF6, CHRNA5, GLE1, ATF6, IPO7, NPM1, CAV2, HSPD1, RAB3GAP2, S100A10, CLIC5, KIF23, LRRN3, CADM1, ZNF395, ABI2, XRCC5, RRAS2, SCYL2,
BMP7, ELAVL1, SELE, SLC38A2, DAXX, GTF2I, AIDA, HSPH1, KLK10, ATAD2, DEFB1, ASS1, LRRFIP1, RGCC, SERINC1, DCBLD2, CARMIL1, SNAPC3

Down-regulated or lower (246):
ABCA2, ABCB6, ABHD17A, ADO, AFP, AGR2, AKR1B10, AKR1C3, AKR7A2, AKT1, ALDH2, AMDHD2, AMIGO2, ANKRD10, ANPEP, ANXA10, APOA1, APOD, ASPN, ATG4B, AURKAIP1, AZGP1, BST2, CCDC69, CCDC92,
CCL19, CCL5, CCND2, CCR1, CD320, CDC20, CDC34, CDK11A, CENPB, CENPT, CHIC2, CHRDL1, CHST2, CILP, CLEC7A, CLIC2, COL16A1, COL6A2, COLEC12, COX7A1, CP, CPVL, CRIP2, CST3, CTSH,
CYP1B1, DAPK1, DAPK3, DCLK1, DCN, DES, DGKZ, DLK1, DMPK, DNAJA3, DPT, DUSP5, ECI1, EFHD2, EHBP1L1, EML3, EMP3, ENC1, EPHX1, FAAP100, FABP4, FADS2, FASN, FBLN2, FGFR3,
FKBP1B, FTH1, FXYD6, G6PD, GAS1, GCNT3, GGA1, GNA11, GNB2, GPX3, GRAMD4, GSDME, GSTT1, GUCY1B1, HAMP, HEPH, HIC2, HOPX, HSD17B2, IMPA2, IQGAP2, IRAK1, KANK2, KCND3, KCNE4,
KIAA0930, KLHDC3, KRT7, KYNU, LDOC1, LGALS2, LOXL1, LSP1, LSR, LTBP3, LTBP4, LTF, LY6E, LYZ, MAF, MAGED1, MAP2K2, MARCKSL1, MAZ, MB, MCOLN1, MEIS2, METRN, MFAP5, MGP,
MGRN1, MICAL1, MICALL2, MLPH, MMP1, MMP7, MMP9, MRPL12, MSC, MUC5B, NADK, NANOG, NAPA, NBL1, NCAM1, NDUFA3, NDUFB7, NPY1R, NSMF, NT5DC2, NUCB1, NUPR1, OGDH, OGFOD3, OLFM4,
PAM16, PBX1, PBXIP1, PDE2A, PDGFC, PDGFRA, PDGFRL, PDLIM3, PDLIM5, PDLIM7, PDPK1, PEG3, PKM, PLA2G2A, PLAAT4, PLAC8, PLBD1, PLCB3, PLD3, PLIN2, PLN, PLOD2, POLR2E, PRKAR2B, PRKCB,
PRKCZ, PROCR, PROM1, PRSS8, PTP4A3, RAB20, RAMP1, RBPMS, REC8, REEP1, RNASE1, RNF19B, RTN1, RTN2, S100P, SCAND1, SCG5, SDF4, SELENOP, SERPINF1, SETBP1, SFRP1, SFRP4, SH3BGRL, SIDT2,
SLC24A3, SLC25A11, SLC44A4, SLC46A3, SLC6A8, SMAD7, SMTN, SMYD3, SNCA, SORBS1, SPRED2, SPRY1, SRPX, SSBP2, STK25, STK26, SULT1A1, SULT1A2, TAX1BP3, TCF4, TFF2, TFF3, TFPI, TGFB1, TGFBI,
THOC6, TIMM17B, TLE2, TLN1, TMEM158, TMSB15A, TNFRSF14, TOX3, TPSAB1, TPSB2, TRIB2, TSPAN13, TSPAN15, TYMP, UROD, VPS37B, WDR13, WDR7, ZBED1, ZNF593, ZZEF1
